Gene set: LJP008 A549 24H-tanespimycin-10
Species: Homo sapiens
Database: Enrichr library LINCS L1000 Chem Pert
Set type: genes differentially expressed after treatment with a drug or compound
Resource: https://clue.io/

Up-regulated or higher (56):
- ADAMTS5 (ADAM metallopeptidase with thrombospondin type 1 motif 5)
- CREB3L2 (cAMP responsive element binding protein 3 like 2)
- PBXIP1 (PBX homeobox interacting protein 1)
- P4HA2 (prolyl 4-hydroxylase subunit alpha 2)
- PDCD4 (programmed cell death 4)
- TTC3 (tetratricopeptide repeat domain 3)
- CXCR4 (C-X-C motif chemokine receptor 4)
- CCDC28A (coiled-coil domain containing 28A)
- PPL (periplakin)
- STS (steroid sulfatase)
- RRBP1 (ribosome binding protein 1)
- PERP (p53 apoptosis effector related to PMP22)
- GPC3 (glypican 3)
- NID2 (nidogen 2)
- COBL (cordon-bleu WH2 repeat protein)
- ENPP2 (ectonucleotide pyrophosphatase/phosphodiesterase 2)
- NFIL3 (nuclear factor, interleukin 3 regulated)
- NNT (nicotinamide nucleotide transhydrogenase)
- ZMAT3 (zinc finger matrin-type 3)
- DUSP14 (dual specificity phosphatase 14)
- HSPA8 (heat shock protein family A (Hsp70) member 8)
- IDO1 (indoleamine 2,3-dioxygenase 1)
- GCLC (glutamate-cysteine ligase catalytic subunit)
- AURKA (aurora kinase A)
- GLUL (glutamate-ammonia ligase)
- PLXNB2 (plexin B2)
- CES1 (carboxylesterase 1)
- SNHG32 (small nucleolar RNA host gene 32)
- MYLK (myosin light chain kinase)
- PDZK1 (PDZ domain containing 1)
- GSTA1 (glutathione S-transferase alpha 1)
- COL4A2 (collagen type IV alpha 2 chain)
- AKR1C1 (aldo-keto reductase family 1 member C1)
- CBLB (Cbl proto-oncogene B)
- TXNIP (thioredoxin interacting protein)
- SEC31A (SEC31 homolog A, COPII component)
- MATN2 (matrilin 2)
- NAV2 (neuron navigator 2)
- FUCA1 (alpha-L-fucosidase 1)
- SH3BP5 (SH3 domain binding protein 5)
- SC5D (sterol-C5-desaturase)
- KRT17 (keratin 17)
- QPRT (quinolinate phosphoribosyltransferase)
- AKR1C3 (aldo-keto reductase family 1 member C3)
- ASS1 (argininosuccinate synthase 1)
- HSPH1 (heat shock protein family H (Hsp110) member 1)
- AQP1 (aquaporin 1 (Colton blood group))
- UCP2 (uncoupling protein 2)
- ABAT (4-aminobutyrate aminotransferase)
- SCPEP1 (serine carboxypeptidase 1)
- ORM1 (orosomucoid 1)
- WIF1 (Wnt inhibitory factor 1)
- GOLGB1 (golgin B1)
- APOB (apolipoprotein B)
- AKR1C2 (aldo-keto reductase family 1 member C2)
- GPNMB (glycoprotein nmb)

Down-regulated or lower (58):
FOSL1, EPHA2, HLA-DQA1, TCIM, CRIP2, PTGS2, ID1, EPB41L2, DUSP4, PRPF4, IFI44, ARL4C, OAS3, NFIB, FOXG1, ANXA1, PTPN12, TFPI2, POLE2, AKAP12, FABP7, WSB2, TMX1, PRSS3, PXMP2,
PSMC3IP, ASRGL1, LGALS1, IFRD2, ETV1, TIPARP, PNMA2, STEAP1, UPP1, RPIA, GPRC5A, ST3GAL5, IGFBP5, SERPINE1, CCL2, WWTR1, PHLDA1, TRIM14, MARCKSL1, CCDC85B, MMD, IL13RA2, ID3, PRPS2, CRIP1,
PRIM1, MYBL2, IER3, CNN3, UNG, GINS2, MAT2A, SERPINE2
